Organism: Homo sapiens
Source: Enrichr library RNAseq Automatic GEO Signatures Human
Set type: genes differentially expressed between conditions of a GEO RNA-seq study

Up-regulated or higher (250):
BTD, AGTR1, WSCD2, TRAK2, CLMN, CPM, DDR2, AIG1, HOXC8, PSG1, SEMA3G, ANXA6, GPX4, PPP1R1B, ANXA2, CCN5, LOXL4, TWIST1, FOXN3, CNOT8, CTSK, ANXA11, SORT1, CEACAM1, PSG8,
MYO6, MITF, NOVA1, PALMD, AC090094.1, MAB21L1, CRAT, LIMA1, COL12A1, PSG7, IRX2, HOXB6, THRB, PHLDA3, SOX5, PTPN11, LMO3, HECTD3, CEP126, CAVIN1, FZD4, NNAT, PDE8B, SNTA1, DIP2C,
CAV2, CLMP, AGPAT2, H2AJ, ZCRB1, ARHGEF6, GPIHBP1, NINJ2, HOXA9, POLR2L, CERT1, DGAT1, NEIL2, GPC6, GRK3, ENPP1, XG, HOXB7, COL16A1, PLAAT5, HOXC5, ABHD4, TSPAN3, ANTXR2, HSD17B13,
PCYT1A, MXRA8, GLYAT, NPY5R, ILRUN, HOXC9, FDFT1, CD300LG, FAH, GALNT15, NFU1, PEX11A, CD36, PRXL2A, SYN2, IRX1, CKS1B, NMT2, EPDR1, SHMT1, HSDL2, PYGB, CUTC, PSMD8, HOXB8,
ACO1, RWDD1, CPEB2, RNF144A, COX5B, TBX15, ITGA7, CD46, NPY1R, MDFIC, GHR, HOXA6, IFT70A, MCAM, C19orf12, ECHDC3, RTN3, CYP4B1, HOXA10, TBX5, FHL1, ALDOC, MYO1C, MME, BAG4,
PSMB1, HOXA7, LIPE, PTGER3, PSG9, GNAZ, ANXA7, APOB, SATB2, PSG3, ATP6V1E1, CEACAMP10, LNPEP, TSPAN15, PHYH, LDHB, GPATCH11, HEBP2, GNG2, PLAAT3, GPD1, OXCT1, HIGD1A, HAGH, TNNT3,
CIDEC, MTARC1, HINT2, PLIN1, INPP5K, GDF10, LEP, MCOLN3, VAT1, CEACAMP5, ADRA2A, SCN4A, HOXD8, RBP4, NNT, PSG5, GYG2, FOXN2, SNX18, KLB, ST13, GNAI1, MFAP5, ACAT1, MGST3,
ABCD2, TMEM200B, HOXC6, SKAP2, PLIN4, ENPP2, SIX1, KCND2, AR, CAV1, LOXL2, SESTD1, FITM2, ADIRF, LPL, FABP4, ABCD1, RMND5A, TMEM135, CDKN2B, MACC1, ECHS1, MAP7D3, GTPBP2, SLC25A10,
KLF11, TSPO, ACVR1C, EMC3, CXCL14, CCDC170, COPZ2, RBP7, PC, PEMT, BHMT2, RETSAT, PDZRN3, MAOB, PIK3CA, SOD1, WNT11, CCND1, TEAD1, DMGDH, DCTN6, HOXA5, ACADS, ORMDL3, TNN,
EN1, OPTN, CAT, CDKN2C, EPB41L4B, PYGL, DMRT2, AZI2, CA4, BCAP31, ETFB, SERINC1, ATL3, BCL2L13, MMD, BTBD6, ASPNAT, ATP6V0E2, CRHBP, FSTL1, ITIH5, REV3L, LGALS1, SLC25A1, SORBS1

Down-regulated or lower (250):
ABC13-47488600E17.1, ABI2, AC025335.1, AC141586.5, ACSS1, ADAM23, ADAMTS17, ADAMTSL2, ADAMTSL5, ADGRB3, ADH1C, ALDH1A2, ANGPTL7, ANK3, ANO9, AP1G2, ARSJ, ART4, ATF5, ATP11A, B3GNT9, BACE2, BEGAIN, BICC1, BICD1,
BLID, C16orf89, C4A, C7, CADPS2, CATSPERB, CBS, CCL21, CD38, CD79B, CDH19, CDH2, CDHR1, CFI, CGNL1, CHPF, CHRDL2, CHRM2, CHST15, CKMT1A, CKMT1B, CLSTN1, CLSTN3, COL28A1, COL4A3,
COL4A4, COL6A6, COL7A1, COLEC11, CP, CPNE5, CSDC2, CSGALNACT1, CUX1, CYSLTR2, DGKA, DKK3, DOCK4, EBF4, EEIG1, EGLN3, EHD3, ELFN1, ELOVL2, EMID1, EMILIN3, EPPK1, EXOC3L4, EYA2, EZR,
FAAH2, FAIM2, FAM110C, FBLN1, FBXO2, FERMT1, FGFR4, FHIP1A, FLNC, FOXL1, FRMPD3, GABBR1, GATA4, GATA6, GEMIN4, GGCX, GLIS2, GNA14, GNAO1, GPC5, GPR173, GRID2, GXYLT2, HAND2, HEYL,
HSP90AB4P, ID3, IGKC, IGSF3, IGSF9B, IL33, INMT, ITGA2, ITGB3BP, ITGB8, ITPR1, ITPR3, KCNK1, KCNK5, KCNN3, KCTD13, KCTD15, KCTD4, KIAA1755, KIF26B, KRT18, LAMB1, LAPTM4B, LAYN, LBH,
LMX1B, LONRF2, LRFN5, LRRC1, LSAMP, LTBP1, LYPD5, MAGED4, MAGED4B, MAL, MAP3K9, MARCKSL1, MDK, MEIS2, MGP, MLIP, MMRN1, MSI2, MYH13, NAP1L2, NCAM2, NCR3LG1, NFASC, NGF, NGFR,
NKD2, NKX3-1, NLGN4X, NRXN2, OAF, OBSCN, OSR1, P3H2, P3H3, PAPPA, PARD6G, PDE1A, PDE1C, PDE4D, PDPN, PGF, PGM2, PKNOX2, PLA2G5, PLCB1, PLCXD3, PLXDC1, PNMA2, PPIL1, PRKCZ,
PRKG1, PROS1, PTGDS, PTK7, PTN, PTPRD, PTPRK, PXDNL, QSOX1, RAB11FIP3, RAI14, RALGPS2, RARB, RARRES1, RBM11, RBP1, RBP5, RELN, RGS4, RHOJ, RP11-415I12.2, RPL7P49, RRP7BP, RTKN, SAMD11,
SCN7A, SDK2, SECTM1, SERPINA3, SERPINB9, SERPINE2, SF3B3, SGPP2, SHROOM3, SLC12A8, SLC16A9, SLC22A17, SLC27A6, SLC38A1, SLC38A5, SLC4A3, SMOX, SPAG4, SPOCK2, SULT1C4, TBX20, TC2N, TCF21, TFF3, TFPI,
TGM2, TIMP1, TIPE3, TM4SF1, TMEM108, TMEM132A, TNFSF14, TPBG, TRIM55, TRPS1, TSNAXIP1, TTLL4, UNC5B, USP31, VAV2, VEPH1, WNK3, WT1, ZC3H12B, ZDHHC14, ZNF286A, ZNF551, ZNF587B, ZNF597, ZNF814

Gene set: Atherogenic Transcriptiome Diabetic Epicardial GSE108971 1
Study: GSE108971
